Organism: Homo sapiens
Source: CM4AI KOLF21J CRISPRi Gene Perturbation Atlas, Harmonizome

Up-regulated genes (237):
SNAPIN, CCDC9B, ACY3, DYNAP, SLAIN2, CDKN2A, ZNF438, FAF1, COL6A6, CPB1, PSPN, OR5V1, FANCF, SERPINB4, ZC3H11D, PIK3IP1, PRB4, FCSK, KBTBD12, HLA-DQB1, COL17A1, SMPD2, CTSW, CLDN14, KEAP1,
NXPE2, GNRH2, XKR3, MYL7, CRX, CD8A, AKAP3, C2CD2, LMNTD1, ATMIN, RUSF1, RAB36, TMED3, DBX2, RAMP3, RAN, CIMAP1D, HUS1B, SNAPC1, RAPGEF6, HMX1, NKX2-2, ASB17, AJM1, EMILIN1,
DEFB106B, ERN2, GAD1, ABCC11, ROM1, TTC21A, NLRP9, C2CD4D, C11orf91, OLA1, LY6S, KLHL1, NPR3, MMP28, ANGPTL7, TMEM216, CAMKV, MYO16, HMGB1, RBBP8NL, GNG13, DDX47, ANKS4B, MORF4L1, EMC2,
C1orf162, RAX2, THTPA, MARCKSL1, NR1I2, ZC3H12D, MAGED4, CD79B, GLT6D1, SPEGNB, EMCN, AVP, PRRT1B, CYP2C18, DAW1, GLRA3, ADRB2, ARHGEF15, ATOH8, OR52P1, AP1M2, GLIPR1L2, OXER1, KCTD4, CCT7,
GNGT2, GARIN1A, LSM5, GRHL3, ATP2B2, PRR35, CLDN34, CDH10, G6PC2, TMEM204, MYOM3, AQP3, ASTN1, NIBAN3, IQCN, SCN3A, H3-7, VAX2, OTUD6A, LARP7, CD79A, UQCC3, SRXN1, PIWIL1, ZCCHC12,
TMEM31, RTN4RL1, ACTB, ASB2, CFAP70, PSMD12, SMIM28, CASP4, MC1R, OR7C1, ZNF165, AGBL1, EIF4G3, CYGB, ANGPTL5, GYPC, IL21R, DNAAF6, ANKRD55, SLC1A6, SLC34A2, PSD4, GREP1, CXCL14, MS4A15,
ETV7, ADCY4, FRMD4B, GJA4, H2BW2, ACSM4, OR2A25, NAPSA, MMP12, NKX6-2, BCO1, CAVIN2, TIGD3, CPB2, EMILIN3, IP6K3, RGPD4, LST1, CHRNG, GFY, GNA15, RASL11A, ARL13A, SPRR2F, NAP1L1,
EPX, MMP10, HIGD2B, FAM81B, RASGRF1, PROB1, SGCG, TSPAN1, CYP2J2, PCDHB1, NUTM2B, PSMA8, NT5DC4, ZNF503, TPTE2, TMEM176A, UCP3, SIRPB2, PKD1L1, HAUS3, CNTN5, UBE2NL, DES, PRR4, EIF2S2,
CTAGE9, OPN1SW, NPNT, SMCO2, KLK11, DDX53, FAM90A26, NEU4, SPATA31A1, S100A5, GSTT2, LRP6, HRH4, SLC13A2, DUSP15, TMPRSS7, C1QL2, NOXRED1, NCCRP1, MSL3, WASHC5, ANKRD33, PTGDR, CPHXL2, GTF2IRD2,
PPP1R14C, KHDC3L, SMPD1, GCNT1, GJC2, XPO1, MYSM1, RHCG, ABCG5, SPMIP9, AOC1, ZBED6

Silenced gene: PANX1
